AE-74-SQ33_10uM
Homo sapiens, Harmonizome dataset NIBR DRUG-seq U2OS MoA Box Gene Expression Profiles

Dose=10uM, Pralnacasan, Caspase 1 (IL-1beta Converting Enzyme) Inhibitors targeting CASP1 (Novartis, 153270)

Link: https://pubchem.ncbi.nlm.nih.gov/compound/153270
Set type: drug perturbation
Association: gene-drug perturbation associations by differential expression of gene following drug perturbation
Measurement: gene expression by RNA-seq

Increased expression (59):
HDAC5, CRYAB, ATP6V0B, RPL28, RPL15, RPS11, FAU, RPL23, RPS15, POLR2L, LSM7, TAF7L, UBA52, RPL19, APOBEC3B, C12orf57, RPS17, TMEM258, RPS5, SSR4, AKR1B15, TNNI3, RPL13A, GUK1, RHOC,
NPC2, PHPT1, RPS19, RPLP2, C19orf33, CD9, RPS10, RPL36, RPS16, UXT, RPS15A, MYL2, MYL12B, RNF181, UQCRQ, ID3, PSMA5, RPS9, COX7C, RPS3, NDUFB4, RPL18A, NDUFA11, AURKAIP1, ELOB,
NDUFB11, SELENOM, COX8A, RPL18, COX6C, RPL26, SUN3, TIMP1, TUBA1A

Decreased expression (29):
- ARSI (arylsulfatase family member I)
- DNASE1L1 (deoxyribonuclease 1 like 1)
- CLSTN1 (calsyntenin 1)
- COTL1 (coactosin like F-actin binding protein 1)
- DNAJC5 (DnaJ heat shock protein family (Hsp40) member C5)
- SAPCD2 (suppressor APC domain containing 2)
- CALB2 (calbindin 2)
- GAK (cyclin G associated kinase)
- CSNK1G1 (casein kinase 1 gamma 1)
- SLC4A2 (solute carrier family 4 member 2)
- USP11 (ubiquitin specific peptidase 11)
- KRT75 (keratin 75)
- HNRNPA2B1 (heterogeneous nuclear ribonucleoprotein A2/B1)
- CRKL (CRK like proto-oncogene, adaptor protein)
- MTFMT (mitochondrial methionyl-tRNA formyltransferase)
- ATXN2 (ataxin 2)
- MCM3 (minichromosome maintenance complex component 3)
- DENND5B (DENN domain containing 5B)
- EEF1A2 (eukaryotic translation elongation factor 1 alpha 2)
- EIF3C (eukaryotic translation initiation factor 3 subunit C)
- MMS19 (MMS19 cytosolic iron-sulfur assembly component)
- ADGRG1 (adhesion G protein-coupled receptor G1)
- TUBB6 (tubulin beta 6 class V)
- LMNB2 (lamin B2)
- ACTR3 (actin related protein 3)
- COA4 (cytochrome c oxidase assembly factor 4 homolog)
- LRRC37B (leucine rich repeat containing 37B)
- UBA1 (ubiquitin like modifier activating enzyme 1)
- IER5 (immediate early response 5)
